Gene set: SNAP47
Organism: Homo sapiens
Source: Harmonizome dataset CM4AI KOLF21J CRISPRi Gene Perturbation Atlas
Set type: gene perturbation
Association: gene-gene perturbation associations by differential expression of gene A following perturbation of gene B
Measurement: gene expression by RNA-seq
synaptosomal-associated protein, 47kDa.  (NCBI Entrez Gene Database, 116841)

Increased expression (218):
TMCO2, RAET1G, RAET1E, OVGP1, FABP9, GPR4, LILRA4, SELPLG, CSRP3, SLC6A1, NPAP1, ERAS, DNMT3L, OR2AT4, MSX1, COL6A6, OR8D4, NXPE4, WSCD2, KLHL33, COX7A1, LIPC, ATP13A4, ADGRE3, SLC46A2,
BSX, PTGER3, ZNF556, EDDM3A, KHDC3L, OXCT2, SPINK14, RFX6, TREML4, PTK6, SLC39A4, MYOM3, ENTHD1, CABP4, NDST4, TM4SF1, OR2B6, HORMAD1, HORMAD2, PLCH2, RSPO1, GYPB, HLA-DRB5, SPMIP11, PLPP4,
CALHM5, DNAAF8, PLPPR4, DEPP1, SMIM41, VSIR, PHF24, ERVW-1, HAO2, WDR97, SPACDR, SPMIP10, CIMIP2C, CSP2, CIMAP1C, C1orf232, C20orf204, H3C14, MEIOSIN, TERB1, GARIN1A, PROP1, DUSP8, LRRN4CL, PRG4,
PCDHGC4, GDF7, C9, ZNF257, SH3TC1, OVOL3, ZNF575, S1PR1, CSAG3, CSAG1, DNAAF1, SLC2A2, LMNTD1, TMPRSS6, TMPRSS4, IQCF1, MYPN, TSPAN1, ZNF705A, PRDM6, SCRT2, PRDM16, ACKR1, CXCR2, LRRIQ3,
SLC7A9, HMGCS2, SLC52A1, RANBP3L, RSPH10B, DRD1, UBQLNL, GPR12, CST7, TBC1D28, CD177, PRSS55, PRND, GNG8, P2RX7, GNA15, CNTF, MCCD1, LMOD3, LYL1, ATP10B, CSF1R, KCNA4, KCNA7, SRD5A2,
VMO1, GOLGA8N, GOLGA8M, TP63, CDH17, SIGLEC15, IL40, GALNTL5, PCDHA11, TTC16, SLCO2B1, SPEF1, ITGB2, TG, RIIAD1, RGR, PIK3C2G, PRSS21, PRAP1, CD22, THEM5, OR6B1, IFNE, VPREB3, OR14A2,
GPRC5D, MMP10, CD34, SLC10A4, KIAA1755, TMC2, PTGS2, MYO1G, PTGS1, LOC105378220, ITIH6, IL18R1, SLC39A12, STOML3, SPAG8, RERGL, GPR87, REP15, ALDH1L1, DCLK3, WDR41, ERI2, CFAP144, MBD2, APLP1,
HTT, DYNC1I2, MEMO1, PARK7, CDCP1, ZBTB35, BBOX1, TGM3, TNFRSF19, PCDH18, SGK2, FCRL5, RNF227, FLRT3, RIMBP2, PPEF1, ANO3, LOC122539214, TP53BP1, SMOX, SNRNP48, ANKUB1, TAB1, SLC25A16, PPM1J,
EIF4E2, COL23A1, NECAB1, CAND1, CA13, BCL2L12, FRY, C2orf76, BRD4, SERP1, PRUNE2, NIBAN2, H4C5, DHODH, TMEM130, PANK2, CDC20, GATD1

Decreased expression (102):
- PCDHGC3 (protocadherin gamma subfamily C, 3)
- DPF3 (double PHD fingers 3)
- RUNDC3A (RUN domain containing 3A)
- ZNF385C (zinc finger protein 385C)
- CAPN6 (calpain 6)
- CEP85 (centrosomal protein 85)
- CZIB (CXXC motif containing zinc binding protein)
- VILL (villin like)
- HSD17B3 (hydroxysteroid 17-beta dehydrogenase 3)
- RGPD5 (RANBP2 like and GRIP domain containing 5)
- OR1F1 (olfactory receptor family 1 subfamily F member 1)
- C1QTNF2 (C1q and TNF related 2)
- ADAM21 (ADAM metallopeptidase domain 21)
- LOXL4 (lysyl oxidase like 4)
- LRRIQ4 (leucine rich repeats and IQ motif containing 4)
- S100A2 (S100 calcium binding protein A2)
- PAX6 (paired box 6)
- CORO6 (coronin 6)
- MYO16 (myosin XVI)
- MUC1 (mucin 1, cell surface associated)
- TNFRSF6B (TNF receptor superfamily member 6b)
- USP26 (ubiquitin specific peptidase 26)
- GLB1L (galactosidase beta 1 like)
- C11orf86 (chromosome 11 open reading frame 86)
- KRTAP5-11 (keratin associated protein 5-11)
- LOC122526780 (uncharacterized LOC122526780)
- LY6G6D (lymphocyte antigen 6 family member G6D)
- GARIN6 (golgi associated RAB2 interactor family member 6)
- MARCHF10 (membrane associated ring-CH-type finger 10)
- ZCCHC12 (zinc finger CCHC-type containing 12)
- CITED1 (Cbp/p300 interacting transactivator with ED-rich tail 1)
- OR2F1 (olfactory receptor family 2 subfamily F member 1)
- C2CD4D (C2 calcium dependent domain containing 4D)
- TBX10 (T-box transcription factor 10)
- NOX3 (NADPH oxidase 3)
- WFDC6 (WAP four-disulfide core domain 6)
- UFSP1 (UFM1 specific peptidase 1)
- SEZ6L (seizure related 6 homolog like)
- CBX8 (chromobox 8)
- TMF1 (TATA element modulatory factor 1)
- CCDC110 (coiled-coil domain containing 110)
- SIGLEC10 (sialic acid binding Ig like lectin 10)
- HDHD2 (haloacid dehalogenase like hydrolase domain containing 2)
- CALN1 (calneuron 1)
- LRFN1 (leucine rich repeat and fibronectin type III domain containing 1)
- FBN1 (fibrillin 1)
- TMEM167A (transmembrane protein 167A)
- TMEM269 (transmembrane protein 269)
- PAQR7 (progestin and adipoQ receptor family member 7)
- DENND4C (DENN domain containing 4C)
- CRADD (CARD and death domain containing adaptor protein)
- PKIA (cAMP-dependent protein kinase inhibitor alpha)
- RNF122 (ring finger protein 122)
- PAIP2B (poly(A) binding protein interacting protein 2B)
- CENPT (centromere protein T)
- SS18 (SS18 subunit of BAF chromatin remodeling complex)
- BTN3A3 (butyrophilin subfamily 3 member A3)
- TTLL1 (TTL family tubulin polyglutamylase complex subunit L1)
- FSD2 (fibronectin type III and SPRY domain containing 2)
- COMMD9 (COMM domain containing 9)
- PRSS12 (serine protease 12)
- NAALADL2 (N-acetylated alpha-linked acidic dipeptidase like 2)
- CRLF1 (cytokine receptor like factor 1)
- SNAP47 (synaptosome associated protein 47)
- SHLD3 (shieldin complex subunit 3)
- GNRH1 (gonadotropin releasing hormone 1)
- PHYH (phytanoyl-CoA 2-hydroxylase)
- NECAP2 (NECAP endocytosis associated 2)
- NDUFS2 (NADH:ubiquinone oxidoreductase core subunit S2)
- SHISAL1 (shisa like 1)
- PIK3CB (phosphatidylinositol-4,5-bisphosphate 3-kinase catalytic subunit beta)
- TXNDC16 (thioredoxin domain containing 16)
- FNTB (farnesyltransferase, CAAX box, subunit beta)
- BNIP1 (BCL2 interacting protein 1)
- RAD21 (RAD21 cohesin complex component)
- CCDC158 (coiled-coil domain containing 158)
- C1QTNF7 (C1q and TNF related 7)
- PSMD3 (proteasome 26S subunit, non-ATPase 3)
- MICU1 (mitochondrial calcium uptake 1)
- IDE (insulin degrading enzyme)
- PLXNB1 (plexin B1)
- ZXDC (ZXD family zinc finger C)
- PEDS1 (plasmanylethanolamine desaturase 1)
- PRR12 (proline rich 12)
- FKBP10 (FKBP prolyl isomerase 10)
- DDX39B (DExD-box helicase 39B)
- SLC10A7 (solute carrier family 10 member 7)
- MYO5A (myosin VA)
- PVR (PVR cell adhesion molecule)
- HHIP (hedgehog interacting protein)
- KHDRBS3 (KH RNA binding domain containing, signal transduction associated 3)
- BRCA1 (BRCA1 DNA repair associated)
- PCDHA9 (protocadherin alpha 9)
- C4orf46 (chromosome 4 open reading frame 46)
- NRXN3 (neurexin 3)
- SH3BP1 (SH3 domain binding protein 1)
- MAP3K9 (mitogen-activated protein kinase kinase kinase 9)
- CMC2 (C-X9-C motif containing 2)
- SDC1 (syndecan 1)
- ARHGEF1 (Rho guanine nucleotide exchange factor 1)
- RPS6KA6 (ribosomal protein S6 kinase A6)
- ANKRD16 (ankyrin repeat domain 16)
